Set: CPC013 ASC 24H-BRD-K72703948-10.0
Species: Homo sapiens
Database: Enrichr library LINCS L1000 Chem Pert
Set type: genes differentially expressed after treatment with a drug or compound
Resource: https://clue.io/

Up-regulated or higher (23):
- WNT7A (Wnt family member 7A)
- PDE4DIP (phosphodiesterase 4D interacting protein)
- SIGLEC8 (sialic acid binding Ig like lectin 8)
- PPFIBP2 (PPFIB scaffold protein 2)
- PPID (peptidylprolyl isomerase D)
- HAVCR1 (hepatitis A virus cellular receptor 1)
- ARHGAP28 (Rho GTPase activating protein 28)
- GNAI3 (G protein subunit alpha i3)
- BRD3OS (BRD3 opposite strand)
- BATF (basic leucine zipper ATF-like transcription factor)
- EPS15 (epidermal growth factor receptor pathway substrate 15)
- WSB2 (WD repeat and SOCS box containing 2)
- IL22RA1 (interleukin 22 receptor subunit alpha 1)
- CIZ1 (CDKN1A interacting zinc finger protein 1)
- GSTZ1 (glutathione S-transferase zeta 1)
- LMO4 (LIM domain only 4)
- CLTA (clathrin light chain A)
- EXT1 (exostosin glycosyltransferase 1)
- DTL (denticleless E3 ubiquitin protein ligase adapter)
- INHBE (inhibin subunit beta E)
- DTNA (dystrobrevin alpha)
- SPICE1 (spindle and centriole associated protein 1)
- ANAPC5 (anaphase promoting complex subunit 5)

Down-regulated or lower (13):
PNKP, CAPN10, ZNHIT2, NALF2, IARS2, UBE2J1, DFFB, BAD, CEP85, KRT31, TIMM17B, STAT5B, ESRRA
